# QRFPR knockdown 96h A375

Organism: Homo sapiens
Source: Enrichr library L1000 Kinase and GPCR Perturbations
Set type: genes differentially expressed after knockdown, knockout, mutation or overexpression of the named gene
Resource: https://clue.io/

Up-regulated or higher (300):
SLC66A3, GPER1, PPP3CB, POFUT2, RAB33B, NAT10, TRD, MKNK2, ACTL7B, TEP1, PRDM2, TRAPPC12, TCF25, CNGB1, NFE2L1, SOCS2, CSK, EBLN2, MKLN1, MAFG, HS2ST1, MYL4, MTERF3, ERCC1, RUNX1,
MYC, LSM7, SERPINA3, RSL24D1, CELF1, FICD, DOCK3, MAB21L2, GALNT3, XRCC1, INTS14, CMKLR1, RBM17, HOXC10, CIITA, LPO, WARS2, DMAC2L, FAABTP, ERG, PTPRR, TAF7, NSUN5P2, VAV2, PHF8,
NACAD, POU5F1P4, ZNF222, PCDHGB5, PRR14L, ENTREP2, WNT8B, SLTM, KCNK2, DLGAP1, MED25, MOSPD2, SLC19A4P, C5AR2, PKNOX1, H2BC9, NDN, TMEM238L, RGR, PCF11, MAB21L4, MAP1B, DNAAF8, SIX6, LARGE1,
DIP2A, MAP2K5, PTP4A1, OR7C1, ABCC9, TKFC, TRIM15, SLIRP, FGF5, RBKS, QTMAN, SIM1, CUL4B, GPR85, SLC18A3, SLC16A8, CD82, UFL1, TIMP3, ZNF576, MMP24, DRC3, SGSH, GSTM4, CIAO3,
LCAT, HNF1A, REEP2, CNR2, CXXC4, ADAMTS12, RREB1, HSPA4, BBX, TRIM44, ETAA1, MARK1, CP, LIG4, NR1I2, URB1, PIN4, ADAM8, CREB3L2, RPS23, UBE2H, HCCS, RRN3P1, KIAA1654, DRICH1,
NFKB2, RPS15, TERF2, ATP5PO, RLBP1, MYRIP, EIF2AK1, DAXX, GLUD2, EIF2S3, TAF1C, PNPLA4, FOXH1, APLP1, CAPRIN2, ZNF204P, ABTB2, PDX1, ZNF224, SLIT3, LOC100130741, SERPINA5, FRAT1, WWP2, MOK,
MOGAT2, CHMP1B, LMAN2, PIP5K1A, SAP30BP, ZCCHC10, PRKCE, DTWD1, B3GNT3, PPP1R7, TIAM2, PTAFR, ABO, PAPSS1, H2BC11, GCC1, CCNL1, ATP2B2, IFIT5, POLR2H, INHBA, XAF1, STARD13, PPP1R12A, CDC16,
EIF3M, IL21, OBI1, TRAF5, NOP16, RPL37, LGALS8, FGF16, HS6ST1, PPP1CC, TTLL4, DIXDC1, HERC5, RHOB, VEZT, FBXO46, LZTS1, LOC100507630, PSMA7, RAB38, KLKB1, ACAP1, PAIP2B, ZFP2, EXPH5,
QTRT1, FAM163A, MSH3, CSNK1E, CCN2, RASAL2, LATS1, NKX3-1, PRKAA2, ZNF12, PLCL2, SEPTIN2, PTGS2, LIMK2, BCCIP, NUDT11, DLX6, LRRC2, BTN2A1, PLOD1, NECTIN1, ATXN2L, EDN2, DDX27, CD101,
IL23A, TMEM208, MYT1, BLK, TAF1A, LDLRAD4, ZDHHC17, CACNA2D1, H2BC13, B4GALT4, NPR3, APOL6, PROCR, PLAAT2, PUM1, MGC2889, C8orf44, MTA1, MMP15, TRMT9B, OAS2, SPATA2L, A4GNT, LAMA1, CPED1,
ASTN1, ANKFY1, CAMSAP2, PVT1, EHF, CHAT, TBX2, HEMK1, TBCC, FBXW10B, PPY2P, AK2, GRM8, ITIH3, HTRA2, IFT57, ZFYVE9, TMEM120B, DDX60, TRIP11, PPM1E, UPK1A, ACKR5, GATD3, DR1,
KLF10, KLF17P1, TM4SF5, TRIB1, CTSL, GOLM1, PFDN4, ZNF652, DACT1, ZC3H15, MMP13, FAM106A, IZUMO4, CYTH2, ZNF84, KLHL18, RXRG, DNAJB9, CHRNA1, MED14, WRNIP1, AIPL1, TAS2R1, KLRB1, C1GALT1

Down-regulated or lower (300):
BAG1, MCTP2, KIR3DX1, CYP7B1, TTC21B, USP21, MXRA7, EPM2A, ZBTB24, LIPE, CDKL1, SRP14, PHF7, RBL1, HTR3B, DNAJC9, HSDL2, MBIP, MPP2, NPLOC4, ADCY6, AZI2, PRIM2, UNC45A, KIFC1,
DSG1, AAMDC, TTTY15, ACVR1B, KANSL3, MRPL48, VRK3, MTRF1L, CRCT1, LIMD1, DUSP22, STRAP, AP3B2, CHEK1, SLC12A5, IGH, JAG2, KRTAP5-9, KCNC1, SLC39A9, SIRT3, PRKY, SH3GL1, TSPY1, HYDIN,
LOC100507164, NMT2, CRHR2, ZNF467, ARK2N, SH3TC1, LOC100131298, NTNG1, COL4A2, DSCC1, CD38, CNTLN, SAP130, TSR2, RPS12, BEAN1, CDC25A, COX8A, HPN, CDK10, GCNT2, RNF10, IL4, TMEM94, EPB41L5,
ZWINT, CEP55, TRPM8, ULK4, ARMC1, TBL1X, PHTF2, RAB2A, RGS11, ZBTB14, EEF1A1, ANXA7, RPA2, BUD31, DDX46, SBSPON, AKR1C2, MRPS14, CYP2B7P, NDUFS6, CLEC3B, PIGC, E2F8, ADAMTS2, PAX9,
FLOT1, RPSA, MRPL49, COG2, VDAC3, GALK1, RPS18, NUP85, CDT1, RBM48, RPL13A, WSCD2, PATZ1, TRIB3, DHRS12, SLC25A13, PPARA, MPRIP, CNTNAP2, REEP4, SERPINH1, LMAN1, TYRO3, EFCAB14, RPS4X,
TIAM1, DNASE1L1, SCN3B, LINC00474, CDC45, BFSP1, DEDD, UPK3A, MAP1LC3C, PRODH2, LLGL1, SYT13, NDC1, BTN1A1, BZW1, NR6A1, CATSPERG, H4C5, ARF1, CLDN18, HIRIP3, PMF1, CYP3A43, UBOX5, PPP6R3,
TAF9B, MCM2, RPS6, SFI1, PTPRJ, NSL1, CEBPA, PCDH7, TPI1, MAPKAP1, RPL6, ZNF197, DCTN2, NNMT, INCENP, SPAG7, ERO1A, FNTB, AKR1C1, MBL1P, KCNN1, LOC51145, CSRP1, MCRS1, PUF60,
CCZ1, AKR1C3, RBMY2FP, EGFL7, CCT4, INPP4A, HILPDA, GDI2, TMEM8B, CYLC2, SNRPA1, PFKL, N4BP1, KIF18B, IFT52, ZBTB7C, SNIP1, PRPS1L1, CDON, LARS2, RAB11FIP3, MED7, PBOV1, ADAM22, RRAGB,
PTH, ANKRD40, PLA2G15, TAPBP, RPS8, LOC100287483, ZNF613, PLSCR4, YEATS2, DNAJB12, UMPS, RPS3A, ITIH4, POT1, PTGIS, CDC27, AKIRIN2-AS1, DELEC1, MEN1, IRX4, WWOX, BRIX1, MAP3K14, BTBD18, PARD6B,
VPS35, RRH, ABHD10, ME1, SLC9D1, PSMG2, MTMR3, TACR3, CDSN, ATP11A, ITPKC, RNF2, GLE1, DLGAP2, SRSF10, TLK1, WDFY3, RPL41, ZFY, TBX4, LAPTM5, SSX1, IL19, SSTR1, SPX,
TMEM14A, ERMAP, CD3E, SUZ12, CHRM4, RBMXL2, STRA6, LOC339290, CSN3, SLC39A1, RALB, RRP7A, CIAPIN1, MUSK, HTR1A, COX16, RPAP1, TCERG1, PRMT5, PUS7, PDGFB, LLPH, EEF1G, SYNGR4, TNFSF8,
KCNV2, RNPEP, RPL21, HMGB3, DDB1, KCNB2, SBNO1, SHMT1, CAB39, HTR7P1, SH2D3C, RBM12B-AS1, TMPRSS5, GABPA, CBL, ENDOU, ALPI, ETV6, HS3ST3B1, IGHMBP2, CD1B, JADE2, NEK4, MGAT5, RPL30
